# Clonidine (hydrochloride)_A-172

Organism: Homo sapiens
Source: Harmonizome dataset Tahoe Therapeutics Tahoe 100M Perturbation Atlas
Set type: drug perturbation
Association: gene-drug perturbation associations by differential expression of gene following drug perturbation
Measurement: gene expression by RNA-seq

Clonidine (hydrochloride) perturbation in A-172 cell line (Tahoe Therapeutics)

Increased expression (100):
AKAP12, MYH9, DST, PRSS23, COL5A1, HNRNPA2B1, AHNAK, MSN, PALM2AKAP2, PLEC, SPTBN1, MAP1B, HSP90AB1, VCL, MAP4K4, DSPP, SPTAN1, TRIO, ASPH, EXT1, ANKRD11, FSTL1, ADAMTS6, MACF1, IGFN1,
CALR, CDH13, HDAC9, TPM3, ABL2, KCNQ5, FLNA, HSP90B1, MCL1, NFE2L1, LAMC1, RASAL2, ALCAM, TMSB4X, INTS6, APP, PLAT, CYTH3, PRELID2, PBX3, DOCK5, SLC38A2, CANX, IGF2BP2, PLOD2,
AHNAK2, MPRIP, SRRM2, GLIS3, CENPF, MBNL1, HERC4, ARHGEF10, PDLIM5, NUCKS1, LRRFIP1, B2M, CTNNA1, VEGFC, STAT1, TLE4, GOLGB1, RIGI, ANXA1, SP100, EGFR, CALM2, NEK7, LMNA, SON,
EFNA5, HNRNPU, PPP1R15A, JAZF1, ERBIN, MYL6, PTPN14, CACNA2D3, ITGA2, ZSWIM6, WWTR1, PRRC2C, NIBAN1, NCOR2, CSNK1A1, DLGAP3, SDCCAG8, PITPNC1, SH3KBP1, RNF213, CRIM1, SMC1A, GDI2, LPP, HIVEP3

Decreased expression (100):
GAPDH, VIM, IGFBP3, DLG1, NDRG1, PODXL, SERPINE1, FTH1, LOXL2, ABI3BP, ANXA2, LOX, SCD, ELL2, THBS2, CD99, S100A10, COL1A2, KLF7, BHLHE40, UBC, S100A6, IRF2BP2, DPYSL3, RNF168,
SLC38A1, ABCA1, ZNF292, TNFRSF10B, RTN4, CSTB, HLA-B, POLR2A, FBN1, SH3BP5, SBF2, MAP3K2, MYADM, P4HA1, EPAS1, TAPBP, HSPB1, ZFP36L1, SEMA5A, SPARC, PHLDA1, HLA-C, FLNB, SP3, RNF24,
BSG, RAI1, IFITM3, MX2, COL3A1, NFKBIZ, RPS24, RAB1A, TPT1, ITGA5, PPP3CC, PXDN, SLC5A3, RPS6, MXI1, HLA-E, POTEF, PRKD3, WDFY1, RLF, SLC39A14, ERO1A, VDAC1, UGCG, CCND1,
SERPINE2, IFIT3, H3-3B, SUCNR1, FTL, IFITM1, ZFR, KLHL24, GNAS, LOC112694756, MTSS1, AKT3, ESYT2, DEPP1, SLC25A37, SOX9, NT5C2, PPDPF, LDHA, RPL28, BTG1, EGLN1, FNDC3B, MT2A, GNB4
